Organism: Homo sapiens
Source: Enrichr library LINCS L1000 Chem Pert
Set type: genes differentially expressed after treatment with a drug or compound
Resource: https://clue.io/

Up-regulated or higher (95):
- ABCG1 (ATP binding cassette subfamily G member 1)
- ACKR4 (atypical chemokine receptor 4)
- AHCY (adenosylhomocysteinase)
- AKR1C2 (aldo-keto reductase family 1 member C2)
- ALAD (aminolevulinate dehydratase)
- ANGEL2 (angel homolog 2)
- APOE (apolipoprotein E)
- ARHGAP19 (Rho GTPase activating protein 19)
- ARHGAP22 (Rho GTPase activating protein 22)
- ARHGAP28 (Rho GTPase activating protein 28)
- ARID4B (AT-rich interaction domain 4B)
- ATF7IP (activating transcription factor 7 interacting protein)
- ATN1 (atrophin 1)
- ATP6V0A2 (ATPase H+ transporting V0 subunit a2)
- ATXN10 (ataxin 10)
- BNIP3 (BCL2 interacting protein 3)
- BSPRY (B-box and SPRY domain containing)
- BTD (biotinidase)
- C2CD2L (C2CD2 like)
- CA12 (carbonic anhydrase 12)
- CA14 (carbonic anhydrase 14)
- CACNA1D (calcium voltage-gated channel subunit alpha1 D)
- CAPN9 (calpain 9)
- CCDC144A (coiled-coil domain containing 144A)
- CCKBR (cholecystokinin B receptor)
- CCNA1 (cyclin A1)
- CCNA2 (cyclin A2)
- CCR1 (C-C motif chemokine receptor 1)
- CD44 (CD44 molecule (IN blood group))
- CEACAM3 (CEA cell adhesion molecule 3)
- CEP68 (centrosomal protein 68)
- CEP72 (centrosomal protein 72)
- CHRDL1 (chordin like 1)
- CLU (clusterin)
- COCH (cochlin)
- COL18A1 (collagen type XVIII alpha 1 chain)
- COL1A1 (collagen type I alpha 1 chain)
- COPS8 (COP9 signalosome subunit 8)
- CPNE6 (copine 6)
- CREG1 (cellular repressor of E1A stimulated genes 1)
- CRISP1 (cysteine rich secretory protein 1)
- CYP2E1 (cytochrome P450 family 2 subfamily E member 1)
- DHRS12 (dehydrogenase/reductase 12)
- DLGAP2 (DLG associated protein 2)
- DMAC2 (distal membrane arm assembly component 2)
- DNAH3 (dynein axonemal heavy chain 3)
- DPT (dermatopontin)
- DRP2 (dystrophin related protein 2)
- DSG2 (desmoglein 2)
- DST (dystonin)
- EDA (ectodysplasin A)
- ELK1 (ETS transcription factor ELK1)
- ENSA (endosulfine alpha)
- ESRRA (estrogen related receptor alpha)
- ETV2 (ETS variant transcription factor 2)
- EXOG (exo/endonuclease G)
- FAH (fumarylacetoacetate hydrolase)
- FBXO24 (F-box protein 24)
- GADD45A (growth arrest and DNA damage inducible alpha)
- GHR (growth hormone receptor)
- GOLGA2 (golgin A2)
- GRK6 (G protein-coupled receptor kinase 6)
- GTPBP8 (GTP binding protein 8)
- GYG2 (glycogenin 2)
- HAB1
- HMOX2 (heme oxygenase 2)
- HSPH1 (heat shock protein family H (Hsp110) member 1)
- HTR5A (5-hydroxytryptamine receptor 5A)
- IDE (insulin degrading enzyme)
- IDH3B (isocitrate dehydrogenase (NAD(+)) 3 non-catalytic subunit beta)
- IGHM (immunoglobulin heavy constant mu)
- ISOC1 (isochorismatase domain containing 1)
- JAG2 (jagged canonical Notch ligand 2)
- KANSL1L (KAT8 regulatory NSL complex subunit 1 like)
- KIF18B (kinesin family member 18B)
- MELK (maternal embryonic leucine zipper kinase)
- MLLT11 (MLLT11 transcription factor 7 cofactor)
- NREP (neuronal regeneration related protein)
- PAGR1 (PAXIP1 associated glutamate rich protein 1)
- PATJ (PATJ crumbs cell polarity complex component)
- PGM1 (phosphoglucomutase 1)
- PHGDH (phosphoglycerate dehydrogenase)
- PLS1 (plastin 1)
- PTPRC (protein tyrosine phosphatase receptor type C)
- RADX (RPA1 related single stranded DNA binding protein, X-linked)
- RELB (RELB proto-oncogene, NF-kB subunit)
- RIPOR1 (RHO family interacting cell polarization regulator 1)
- STX1A (syntaxin 1A)
- TCP11L1 (t-complex 11 like 1)
- TEDC2 (tubulin epsilon and delta complex 2)
- XK (X-linked Kx blood group antigen, Kell and VPS13A binding protein)
- ZC3H7B (zinc finger CCCH-type containing 7B)
- ZNF586 (zinc finger protein 586)
- ZNF821 (zinc finger protein 821)
- ZNF862 (zinc finger protein 862)

Down-regulated or lower (122):
- AASDHPPT (aminoadipate-semialdehyde dehydrogenase-phosphopantetheinyl transferase)
- ABCG1 (ATP binding cassette subfamily G member 1)
- ABHD2 (abhydrolase domain containing 2, acylglycerol lipase)
- ADM (adrenomedullin)
- AKR1C1 (aldo-keto reductase family 1 member C1)
- ANK1 (ankyrin 1)
- ANKRD12 (ankyrin repeat domain 12)
- ARHGAP25 (Rho GTPase activating protein 25)
- ARHGEF17 (Rho guanine nucleotide exchange factor 17)
- ARHGEF7 (Rho guanine nucleotide exchange factor 7)
- ARL3 (ARF like GTPase 3)
- ASGR1 (asialoglycoprotein receptor 1)
- ASMT (acetylserotonin O-methyltransferase)
- ASPN (asporin)
- ATG9A (autophagy related 9A)
- ATP2A2 (ATPase sarcoplasmic/endoplasmic reticulum Ca2+ transporting 2)
- ATP2B1 (ATPase plasma membrane Ca2+ transporting 1)
- AUP1 (AUP1 lipid droplet regulating VLDL assembly factor)
- AURKA (aurora kinase A)
- B3GALT1 (beta-1,3-galactosyltransferase 1)
- BAHCC1 (BAH domain and coiled-coil containing 1)
- BHLHE40 (basic helix-loop-helix family member e40)
- BIN1 (bridging integrator 1)
- BMP4 (bone morphogenetic protein 4)
- BMP7 (bone morphogenetic protein 7)
- BTBD8 (BTB domain containing 8)
- CACNA1I (calcium voltage-gated channel subunit alpha1 I)
- CACNB1 (calcium voltage-gated channel auxiliary subunit beta 1)
- CALML5 (calmodulin like 5)
- CAMK2B (calcium/calmodulin dependent protein kinase II beta)
- CASKIN2 (CASK interacting protein 2)
- CASP3 (caspase 3)
- CCDC88A (coiled-coil and HOOK domain protein 88A)
- CCL18 (C-C motif chemokine ligand 18)
- CCL22 (C-C motif chemokine ligand 22)
- CCL5 (C-C motif chemokine ligand 5)
- CD207 (CD207 molecule)
- CD81 (CD81 molecule)
- CDHR1 (cadherin related family member 1)
- CDK1 (cyclin dependent kinase 1)
- CDK5RAP3 (CDK5 regulatory subunit associated protein 3)
- CDKN1C (cyclin dependent kinase inhibitor 1C)
- CDX1 (caudal type homeobox 1)
- CHL1 (cell adhesion molecule L1 like)
- CISD1 (CDGSH iron sulfur domain 1)
- CLCNKB (chloride voltage-gated channel Kb)
- CLDN7 (claudin 7)
- CLN3 (CLN3 lysosomal/endosomal transmembrane protein, battenin)
- CRB1 (crumbs cell polarity complex component 1)
- CTRL (chymotrypsin like)
- CYP2A7P1 (cytochrome P450 family 2 subfamily A member 7 pseudogene 1)
- CYTH1 (cytohesin 1)
- DAXX (death domain associated protein)
- DDAH2 (DDAH family member 2, ADMA-independent)
- DDX3X (DEAD-box helicase 3 X-linked)
- DDX43 (DEAD-box helicase 43)
- DEGS1 (delta 4-desaturase, sphingolipid 1)
- DMAC2L (distal membrane arm assembly component 2 like)
- DPYSL3 (dihydropyrimidinase like 3)
- EP300 (EP300 lysine acetyltransferase)
- EPHB1 (EPH receptor B1)
- ERAP1 (endoplasmic reticulum aminopeptidase 1)
- ERLIN1 (ER lipid raft associated 1)
- EXOSC4 (exosome component 4)
- FAIM (Fas apoptotic inhibitory molecule)
- FAM120A (family with sequence similarity 120 member A)
- FAM149B1 (family with sequence similarity 149 member B1)
- FAM222B (family with sequence similarity 222 member B)
- FBXO11 (F-box protein 11)
- FHL1 (four and a half LIM domains 1)
- FPGT (fucose-1-phosphate guanylyltransferase)
- FTSJ1 (FtsJ RNA 2'-O-methyltransferase 1)
- GAPDH (glyceraldehyde-3-phosphate dehydrogenase)
- GARRE1 (granule associated Rac and RHOG effector 1)
- GHITM (growth hormone inducible transmembrane protein)
- GLRX2 (glutaredoxin 2)
- GNPDA1 (glucosamine-6-phosphate deaminase 1)
- GPAA1 (glycosylphosphatidylinositol anchor attachment 1)
- GPR137 (G protein-coupled receptor 137)
- GTF2H5 (general transcription factor IIH subunit 5)
- H3C8 (H3 clustered histone 8)
- HEG1 (heart development protein with EGF like domains 1)
- HFE (homeostatic iron regulator)
- HLA-DMA (major histocompatibility complex, class II, DM alpha)
- HOPX (HOP homeobox)
- IFNA2 (interferon alpha 2)
- IL17RC (interleukin 17 receptor C)
- IL1A (interleukin 1 alpha)
- JMJD6 (jumonji domain containing 6, arginine demethylase and lysine hydroxylase)
- JPT2 (Jupiter microtubule associated homolog 2)
- KHDC4 (KH domain containing 4, pre-mRNA splicing factor)
- KNG1 (kininogen 1)
- KRT8P12 (keratin 8 pseudogene 12)
- LINC01565 (long independently transcribed non-coding RNA 1565)
- METRN (meteorin, glial cell differentiation regulator)
- MST1R (macrophage stimulating 1 receptor)
- MYBL2 (MYB proto-oncogene like 2)
- MYCBP (MYC binding protein)
- NALF2 (NALCN channel auxiliary factor 2)
- NOC2L (NOC2 like nucleolar associated transcriptional repressor)
- OR7C1 (olfactory receptor family 7 subfamily C member 1)
- PCM1 (pericentriolar material 1)
- PGRMC1 (progesterone receptor membrane component 1)
- PHKB (phosphorylase kinase regulatory subunit beta)
- PIGV (phosphatidylinositol glycan anchor biosynthesis class V)
- PRKAR1B (protein kinase cAMP-dependent type I regulatory subunit beta)
- RPL29 (ribosomal protein L29)
- SGF29 (SAGA complex associated factor 29)
- SH3BP5 (SH3 domain binding protein 5)
- SMNDC1 (survival motor neuron domain containing 1)
- SPTAN1 (spectrin alpha, non-erythrocytic 1)
- STAT5B (signal transducer and activator of transcription 5B)
- TAF11 (TATA-box binding protein associated factor 11)
- TCERG1 (transcription elongation regulator 1)
- TMEM109 (transmembrane protein 109)
- TP53BP1 (tumor protein p53 binding protein 1)
- TRIO (trio Rho guanine nucleotide exchange factor)
- VCAN (versican)
- WDR83OS (WD repeat domain 83 opposite strand)
- XBP1 (X-box binding protein 1)
- ZNF232 (zinc finger protein 232)
- ZNF79 (zinc finger protein 79)

Gene set: CPC005 HCC515 6H-trichostatin a-10.0
